Gene set: Rutin (trihydrate)_Panc 03.27
Species: Homo sapiens
Database: Harmonizome dataset Tahoe Therapeutics Tahoe 100M Perturbation Atlas
Description: Rutin (trihydrate) perturbation in Panc 03.27 cell line (Tahoe Therapeutics)
Set type: drug perturbation
Association: gene-drug perturbation associations by differential expression of gene following drug perturbation
Measurement: gene expression by RNA-seq

Increased expression (100):
- LAMB3 (laminin subunit beta 3)
- KRT17 (keratin 17)
- MYH9 (myosin heavy chain 9)
- SMAD3 (SMAD family member 3)
- MACF1 (microtubule actin crosslinking factor 1)
- LAMC2 (laminin subunit gamma 2)
- TNIP1 (TNFAIP3 interacting protein 1)
- B4GALT5 (beta-1,4-galactosyltransferase 5)
- HSPA5 (heat shock protein family A (Hsp70) member 5)
- CTNND1 (catenin delta 1)
- KRT18 (keratin 18)
- PLEC (plectin)
- BHLHE40 (basic helix-loop-helix family member e40)
- SPTBN1 (spectrin beta, non-erythrocytic 1)
- ARRDC3 (arrestin domain containing 3)
- ABTB2 (ankyrin repeat and BTB domain containing 2)
- SPAG9 (sperm associated antigen 9)
- MAP4K4 (mitogen-activated protein kinase kinase kinase kinase 4)
- PPP1R15A (protein phosphatase 1 regulatory subunit 15A)
- HNRNPA1 (heterogeneous nuclear ribonucleoprotein A1)
- MYO6 (myosin VI)
- G0S2 (G0/G1 switch 2)
- ACTN4 (actinin alpha 4)
- DSPP (dentin sialophosphoprotein)
- MUC4 (mucin 4, cell surface associated)
- DSCAM (DS cell adhesion molecule)
- KDM3A (lysine demethylase 3A)
- LMO7 (LIM domain 7)
- CALR (calreticulin)
- NAV2 (neuron navigator 2)
- HIF1A (hypoxia inducible factor 1 subunit alpha)
- DDIT4 (DNA damage inducible transcript 4)
- TRIO (trio Rho guanine nucleotide exchange factor)
- TSC22D2 (TSC22 domain family member 2)
- ZFAND3 (zinc finger AN1-type containing 3)
- WAC (WW domain containing adaptor with coiled-coil)
- AFDN (afadin, adherens junction formation factor)
- OGA (O-GlcNAcase)
- APP (amyloid beta precursor protein)
- MYO5B (myosin VB)
- KDM6A (lysine demethylase 6A)
- EEF1A1 (eukaryotic translation elongation factor 1 alpha 1)
- RPL19 (ribosomal protein L19)
- UBE2H (ubiquitin conjugating enzyme E2 H)
- ARGLU1 (arginine and glutamate rich 1)
- TMSB4X (thymosin beta 4 X-linked)
- SOD2 (superoxide dismutase 2)
- FLNB (filamin B)
- OSBPL3 (oxysterol binding protein like 3)
- HNRNPU (heterogeneous nuclear ribonucleoprotein U)
- TNFAIP2 (TNF alpha induced protein 2)
- ATP13A3 (ATPase 13A3)
- FLNA (filamin A)
- NUMA1 (nuclear mitotic apparatus protein 1)
- SEPTIN9 (septin 9)
- PELI1 (pellino E3 ubiquitin protein ligase 1)
- GAREM1 (GRB2 associated regulator of MAPK1 subtype 1)
- NCOA3 (nuclear receptor coactivator 3)
- FHIP1A (FHF complex subunit HOOK interacting protein 1A)
- PICALM (phosphatidylinositol binding clathrin assembly protein)
- BCAR3 (BCAR3 adaptor protein, NSP family member)
- APLP2 (amyloid beta precursor like protein 2)
- HUWE1 (HECT, UBA and WWE domain containing E3 ubiquitin protein ligase 1)
- NPM1 (nucleophosmin 1)
- KRT8 (keratin 8)
- ERRFI1 (ERBB receptor feedback inhibitor 1)
- SLC2A1 (solute carrier family 2 member 1)
- TM9SF2 (transmembrane 9 superfamily member 2)
- TJP2 (tight junction protein 2)
- KPNA1 (karyopherin subunit alpha 1)
- AFAP1 (actin filament associated protein 1)
- HIVEP2 (HIVEP zinc finger 2)
- RBM33 (RNA binding motif protein 33)
- GRB10 (growth factor receptor bound protein 10)
- EIF3A (eukaryotic translation initiation factor 3 subunit A)
- LASP1 (LIM and SH3 protein 1)
- FNDC3B (fibronectin type III domain containing 3B)
- SAMD4A (sterile alpha motif domain containing 4A)
- USP12 (ubiquitin specific peptidase 12)
- LRRC1 (leucine rich repeat containing 1)
- RCOR1 (REST corepressor 1)
- ITGB1 (integrin subunit beta 1)
- EIF4G1 (eukaryotic translation initiation factor 4 gamma 1)
- BMAL2 (basic helix-loop-helix ARNT like 2)
- NCKAP1 (NCK associated protein 1)
- RIOK3 (RIO kinase 3)
- IRF6 (interferon regulatory factor 6)
- HSPA8 (heat shock protein family A (Hsp70) member 8)
- EEF2 (eukaryotic translation elongation factor 2)
- SPTAN1 (spectrin alpha, non-erythrocytic 1)
- EIF4B (eukaryotic translation initiation factor 4B)
- DYRK1A (dual specificity tyrosine phosphorylation regulated kinase 1A)
- PMAIP1 (phorbol-12-myristate-13-acetate-induced protein 1)
- RIMKLB (ribosomal modification protein rimK like family member B)
- ANXA11 (annexin A11)
- SERINC1 (serine incorporator 1)
- HNRNPA2B1 (heterogeneous nuclear ribonucleoprotein A2/B1)
- RYK (receptor like tyrosine kinase)
- FXR1 (FMR1 autosomal homolog 1)
- NUP153 (nucleoporin 153)

Decreased expression (100):
GAPDH, RPS6, RPL35A, HMGA1, TMSB10, IFI27, RPL23, PABPC1, FTL, TXNIP, POTEF, EGR1, TPT1, LOC102724023, ACTG1, RPS13, MT2A, RPLP1, LY6E, PPDPF, PARP14, RPS19, TOP2A, NUCKS1, RPS8,
RACK1, B2M, RPL8, RPS15, SMC4, LDHA, FOSL1, HSP90AA1, DLG1, ZFP36L1, RPL12, S100A6, RPS21, HSP90B1, KRT19, FTH1, S100A9, KTN1, ERC2, RPS5, RPL28, ZBTB20, S100A10, EMP1, RPLP2,
RPL31, FOS, RPS14, VIM, PKM, RPS23, TM4SF1, HLA-A, RPS24, RPL34, EIF2AK2, IFITM1, PTMA, TAPBP, BPTF, RPL36, MX2, HMGB1, PFN1, RPS16, CENPF, RPS29, TPM4, IFITM3, CAV1,
CCNI, NF1, PCLO, MAML2, CD44, WFDC2, IFI16, NFIB, RUNX1, EFNA5, AKAP9, RPLP0, GOLGB1, MX1, CBX3, SMYD3, RPL32, RPL35, BLZF1, ANXA1, BTG1, RPL18, RPL9, DEK, S100A11
